Gene set: PD-198306
Species: Homo sapiens
Database: Enrichr library LINCS L1000 Chem Pert Consensus Sigs
Set type: genes differentially expressed after treatment with a drug or compound
Resource: https://maayanlab.cloud/sigcom-lincs/#/Download

Up-regulated or higher (238):
MTHFD2, HAX1, MORF4L2, ASPA, DDAH2, ZFP36L1, TYROBP, CPS1, SCD, MSRB2, FBN2, CDKN1B, CRABP2, PPP1R3C, GBP2, SCGB2A1, TIMM9, SPP1, MKNK2, SELENBP1, NAV2, MAGED2, CCNG2, S100P, CA2,
APOA1, LARP6, MAPT, MYLK, ARHGEF2, DDX60, SHMT2, SERF2, TRIB3, FBXW4, LCN2, PSAT1, ACTG2, IFI44L, DEFB1, PHGDH, BPHL, RASSF2, TSKU, NUPR1, RPS4Y1, SPG11, ARMCX2, ASS1, MID1IP1,
PTPRZ1, LRRC8D, SLC3A2, BDH2, DDIT3, AKR1C3, AK4, PNRC1, ALDOB, ZNF451, PHYH, IDH1, BASP1, PBX1, PLAAT4, SLC4A4, PCK2, RBM34, BHMT, CRYAB, EIF2S2, SLPI, TTC3, WNT5A, AOC1,
DDIT4, SULT1C2, PPA2, IFIT1, CNN1, BEX1, MTMR11, AKR1B10, EPHX1, CCNI, SERP1, SLC7A11, MPST, PDGFC, SPINK1, TMT1A, SLC7A1, OLFML3, PDZK1IP1, GTPBP2, KYNU, PAH, SERPINA1, SH3BGR, VAT1,
SIRT5, RPS27L, TM4SF4, MSMO1, SHOC2, SSR4, CEBPG, IFRD1, AMZ2, CCDC90B, TF, NFIL3, XPOT, USO1, SLC24A3, NFKBIA, SLC7A5, CCNG1, MATN2, PSMB8, CFB, GOLGA8H, IGBP1, NR1D2, ABAT,
GFPT1, DCAF10, CTSE, PIPOX, XBP1, KRCC1, ALDH6A1, FGFR3, SCRG1, KCNJ16, GRAMD2B, HSPB1, PGLS, PDZK1, CRYL1, TRIM22, HERPUD1, INHBE, HMGCL, TST, DNAJB9, TBL1X, FTH1, TJP3, SH3YL1,
PSPH, UXT, CAMLG, NEBL, RBKS, KDM5D, ASNS, DES, SLC67A1, HSPB8, OXTR, YPEL5, KLHDC2, OLFM4, FEZ1, SCD5, HSPA13, EIF1AY, EIF4EBP1, CTH, MXI1, NMRK1, GPX4, IMPA2, VPS28,
ANXA4, SERPINA3, OPTN, ATF3, CAT, SIAH2, TDRD7, ARMCX3, DOK5, PEG3, HBB, GOLPH3L, CBS, SLC3A1, RAB9A, CHAC1, TSC22D3, VEGFA, BLVRB, GSTA1, ZHX2, GJA1, SH3BGRL, CYP4F3, OPHN1,
ARFGAP3, TCEA1, ISG15, BLNK, PCP4, ATP5MC2, PLEKHA5, PITX1, CEBPB, HDAC6, HSDL2, ANXA9, TRIM16, GDF15, HMGCS2, MINDY1, STC2, CCNB1IP1, EEIG1, MME, CHIC2, PAN2, ATF4, GATM, TFF1,
FOXF1, VNN1, ATP6V1D, PBLD, HMOX1, BBOX1, PDCD4, ATP5PD, MAP2K6, APOB, SEL1L3, TOM1L1, ANO10

Down-regulated or lower (246):
TCF7L2, DKC1, UXS1, GLS, INHBA, EIF3B, CXCR4, CBFB, TUBB4B, SPRY4, HOXB2, GRPEL1, TOMM40, LPXN, NSMF, COMP, STIP1, HSP90AA1, ABCE1, ENG, IKZF1, EGR1, SRM, CEMIP2, IER3,
PRPF19, SFRP4, ICAM1, TFB2M, FHOD1, FOSL1, RPS6KA5, AIM2, KLC2, LDHA, ITGA6, ADGRF5, TM4SF1, RRS1, POLR3K, LAMA4, DLC1, PSMD2, DUSP4, HNRNPAB, CCL21, NOC2L, NRP1, MCM3, TMEM158,
BICC1, TGFB1, CCN1, SLC35F2, STX1A, NOP2, RBMS1, COQ8A, PHLDA1, FASTKD5, C1QBP, ISLR, CCND1, CLP1, PWP2, DPYSL2, PRR7, ENO1, MCOLN1, ALDH1A3, MTCL1, GNG11, MET, PDAP1, CD9,
SPRY1, ELK3, SPOCK1, BOP1, HES1, CANT1, MEOX2, PUM3, PAEP, NR4A2, LPAR1, NASP, PSMD13, NOP16, PCSK1, EGR3, RAB5C, TNFRSF21, MCM10, CCN2, TMPO, EIF5A, HSPA8, CCL19, WT1,
MMP9, DCBLD2, NR3C1, SERHL2, YRDC, ADRM1, UBR7, RAPGEF5, DKK1, SLC26A2, PHTF2, CHGB, IL27RA, CDC25A, PTGER2, TIMP3, UBIAD1, FAM3C, SLC7A6, SPTBN1, CHERP, EPHA2, SPRED2, ACOT7, COL10A1,
SDC2, EIF4G1, PCOLCE2, DEGS1, EPB41L2, HSPA1A, TSPAN4, PLA2G2A, AHSA1, DIAPH1, OAT, EMP1, RRM2, TGFBI, DTL, GUCY1A1, PPARG, HNRNPM, UTP20, NOLC1, SLC25A32, INPP1, MCAM, CAV1, SLC20A1,
CXCL1, ADORA2B, FUS, DPH2, CAVIN1, HMGA1, BYSL, MRPS2, STARD7, CCDC86, CILP, ELOA, GPRC5A, ITGBL1, MAP7, SERPING1, ODC1, UBE2S, CCND3, PHLDA2, CHORDC1, LAPTM4B, EFNB2, PMP22, MTUS1,
CD320, AEBP1, CDC6, RGS16, POLR2L, AKR1B1, NOP56, ITGB5, PUS7, TIE1, HSPH1, BAG3, TNFRSF12A, RGS2, GEMIN4, SLC43A3, TBC1D8, CST6, NAA15, GRWD1, LIF, ARPC1B, UTP3, MRTO4, IARS2,
DUSP6, TLR4, RRP15, CEMIP, MED17, FABP5, LRRC15, GAL, PRKD2, SLC19A1, PNP, TRIB2, NT5E, PSMD12, NUCLEOLIN, TMEM70, PRMT1, PFAS, SRRT, SMYD2, SFPQ, KRT18, MCM7, CSGALNACT1, TNFRSF25,
KCTD12, TPD52, SLIT2, DNAJA1, MAGEA4, NFE2L3, FEN1, PTGER4, HMOX2, IMP4, GEM, SLC5A6, ARHGAP29, CD59, SPRY2, DUSP5, PSMD1, CXCL13, LSG1, AKAP12, FASN
